# ZBTB10

Organism: Homo sapiens
Source: CM4AI KOLF21J CRISPRi Gene Perturbation Atlas, Harmonizome

Up-regulated genes (286):
TEX48, SLC1A2, OTP, ACADL, A1CF, RTN4RL1, CIMAP1D, GEMIN7, STN1, LRRK2, PCDHB13, C6orf47, MSS51, TTR, RAB14, LRRC63, ANGPTL8, SMIM23, CRYBB3, GDF6, KIAA1210, PRDM7, KAT5, RBM33, ALG10B,
LY9, RNASEH2A, QRICH1, RTL6, DDX39B, ZNF827, CFAP184, ZNF287, GNPTAB, EXD3, CLEC20A, SRD5A2, CARD9, GNAT2, CPLANE2, NOS3, PLXDC1, PBOV1, CD48, CDK5RAP1, TAS2R5, CCDC73, NPIPB9, CHRNB4, CELF3,
ATP11B, CYP4B1, PHYKPL, ZC3H12D, PGBD4, BMP5, SLC13A1, PAGE2B, COXFA4L2, KCNIP3, NHLRC1, CALML6, GPR55, ART1, SLC52A1, CLC, TMIE, IGFBP7, ANKRD7, FGFBP2, PRKAR2A, TGM4, CIMAP1B, HTR4, KLHL31,
NGFR, ISLR, AGBL1, KLRC1, SLIT3, AJM1, HAVCR1, TMPRSS2, CRX, CRHR1, TIAL1, AGXT2, MAMLD1, SIRT4, ST8SIA4, C9orf152, FAM186A, UCMA, TAF4B, CLDN16, EMX1, EDAR, GAD1, C3orf80, ISLR2,
ZNF251, MSX1, RNF138, PRAP1, ABLIM3, RANBP10, RXRG, MSANTD4, CD109, PLIN4, LILRA4, CCL3L3, TNNT2, ATP2A2, WASHC3, ZNF436, NKPD1, ASCL2, RASD1, ROPN1B, DIPK1C, ABCA13, KMT5B, CHD5, PIK3C2G,
KLK8, GDF10, CER1, LILRB3, CSNK2A3, CD177, SORCS2, SH2D4B, MYOM3, DUXB, PLA2G4E, IL18R1, GRID1, CFAP47, DGCR6, TEX36, TMEM60, MAML2, MSX2, CYS1, ZNF461, PRPF38B, CAAP1, COX7B2, ARHGAP40,
OR13G1, DNAAF11, C11orf87, RIGI, NEUROD4, NEU4, TMEM253, LMOD3, NEMP2, SLC4A1, CDH10, FAM216B, PDCD1LG2, SOAT1, RSPH1, SLC9A3, FBXL14, LRRN4, GPRC5D, DIRAS1, FOXD2, E4F1, PPIH, ANKRD46, GANAB,
HKDC1, PTGDS, CLCNKB, FABP4, FHL1, CCDC177, RFPL2, HRCT1, UPK3A, STOML3, ATG4A, CPE, SPMAP1, UCHL5, EGR3, TMEM86B, XCR1, ZNF383, OIT3, MRPL53, CIITA, CLCA2, CD34, IAPP, TSPAN19,
PSORS1C2, CACNG2, SMOC2, COL20A1, CRYGN, C12orf76, TMEM170B, IGFN1, STKLD1, GC, EFCAB3, IDS, TNFRSF13B, CFHR3, ZPLD1, SLC35D3, PTGER3, AMER2, SMIM38, ACKR2, CCDC8, LGALS14, THSD8, SMPD1, EFCAB8,
ADRA1B, GZF1, GP5, CRYBB2, SLC6A3, SCG2, TEFM, KLK4, CCNB3, SPNS2, STOML1, SLC11A1, SIM2, DDO, TMEM156, CYP4A22, ZEB2, PPP1R14C, PDF, CYP2C19, PLEKHS1, LHPP, LRIT3, TMEM86A, OR51A7,
DNAAF2, TGDS, TRIM68, ADAD2, NPIPA9, A3GALT2, ASCL3, TNFRSF1B, TGM3, CYP26B1, IL2RB, GSDMA, CDH22, BANF1, EVPLL, LY96, DDX3X, CLEC4D, TXN2, ARSD, MYRF, APOC2, NOTCH2NLB, SLC22A13, ZNF99,
ABCA10, IL11, SERPINC1, CAPN9, MANSC4, ANKRD61, FAM237A, C13orf46, DDAH2, TEX12, FRMPD2
